Organism: Homo sapiens
Source: Enrichr library LINCS L1000 Chem Pert
Set type: genes differentially expressed after treatment with a drug or compound
Resource: https://clue.io/

Up-regulated or higher (7):
- ZSCAN12 (zinc finger and SCAN domain containing 12)
- ZYX (zyxin)
- ZNHIT1 (zinc finger HIT-type containing 1)
- ZNF839 (zinc finger protein 839)
- ZRSR2 (zinc finger CCCH-type, RNA binding motif and serine/arginine rich 2)
- OXCT1 (3-oxoacid CoA-transferase 1)
- ZPBP (zona pellucida binding protein)

Down-regulated or lower (11):
- ADAMTS7 (ADAM metallopeptidase with thrombospondin type 1 motif 7)
- APMAP (adipocyte plasma membrane associated protein)
- C6orf62 (chromosome 6 open reading frame 62)
- CAPN10 (calpain 10)
- CDC14B (cell division cycle 14B)
- CES3 (carboxylesterase 3)
- DUSP3 (dual specificity phosphatase 3)
- ENPP1 (ectonucleotide pyrophosphatase/phosphodiesterase 1)
- HLA-DRA (major histocompatibility complex, class II, DR alpha)
- SMNDC1 (survival motor neuron domain containing 1)
- TMEM230 (transmembrane protein 230)

Gene list: CPC006 A375 6H-BRD-K54256913-10.0
